Flumatinib (mesylate)_SW 900
Homo sapiens, Harmonizome dataset Tahoe Therapeutics Tahoe 100M Perturbation Atlas

Flumatinib (mesylate) perturbation in SW 900 cell line (Tahoe Therapeutics)

Set type: drug perturbation
Association: gene-drug perturbation associations by differential expression of gene following drug perturbation
Measurement: gene expression by RNA-seq

Increased expression (100):
CXCL8, NAMPT, GBE1, TRIO, PLOD2, MYH9, FAM13A, HIF1A, PRELID2, ERO1A, FNDC3B, AHR, NDRG1, YWHAZ, HILPDA, BNIP3, ERRFI1, MAP4K4, SPTBN1, RNF145, CD109, MKI67, GPRC5A, SFXN1, ZNF292,
DCBLD2, EYA1, UGCG, PGK1, RAB8B, FHIP1A, MXI1, NAP1L1, PLIN2, FBXL5, CENPF, ANLN, HELZ, KDM3A, WAC, RNF24, UBA6, VCL, TMSB4X, ELL2, KIF5B, ABCA1, KMT2C, SEPTIN7, CDC73,
RBPJ, PTK2, UBR5, ANXA5, MIS18BP1, SEC23A, RPS2, CEP350, TPR, LPP, STC2, CD46, SLC20A1, HNRNPA2B1, SP3, SPAG9, PTPN12, ITGA2, DST, BNIP3L, NUP58, YEATS2, GPC6, RASSF8, SLC2A1,
PTPN14, EPS8, MACF1, DHX15, CALM2, PNISR, PAG1, TPD52, HSP90AA1, BIRC3, SLC5A3, EGLN1, PUM2, WDR26, DENND5B, PPP3R1, USP12, B4GALT5, MTR, AFDN, HUWE1, DDIT4, WDR33, RICTOR, SPATS2L

Decreased expression (100):
GAPDH, UBC, CYP1B1, HSPA5, PTGS2, P4HB, FTH1, ZSWIM6, RPS27A, TMSB10, EXT1, ABL2, CANX, HSP90B1, SQSTM1, ATP2B1, LOC112694756, PHLDA1, S100A6, LMNA, SYT1, FTL, ANKRD28, CD55, CALU,
FOSB, LOC102724023, ASH1L, FOS, TXNRD1, EGR1, PTMA, EMP1, PDE4D, HLA-B, ENO2, KRT81, CRIM1, TXNIP, MCL1, ACBD3, POTEF, PCBP2, APLP2, FUS, POLR2A, TPT1, ANKHD1, RPS6, ARIH1,
SPDYA, MAP1LC3B, CPEB4, SVIL, HM13, RPL23, SIRT1, HDLBP, IER3, FBN1, ERN1, NFATC2, AHRR, CHCHD2, ATF6, AEBP2, PABPC1, INTS6, H1-0, MON2, RABGEF1, EZR, ATF3, SEC31A, ZMYND8,
NRG1, AHI1, NRP1, ZCCHC7, CCDC138, BRD2, HSPA9, RPL28, NTN4, BLZF1, RHOA, THBS1, RPS5, GOLGB1, UGDH, RRP12, KSR1, RPS6KC1, BICD1, RPS21, JUN, RAB31, EIF4A1, ATP5F1B, CUX1
